Organism: Homo sapiens
Source: Enrichr library LINCS L1000 Chem Pert
Set type: genes differentially expressed after treatment with a drug or compound
Resource: https://clue.io/

Up-regulated or higher (54):
- ANAPC5 (anaphase promoting complex subunit 5)
- CARD10 (caspase recruitment domain family member 10)
- ERAP1 (endoplasmic reticulum aminopeptidase 1)
- C6orf62 (chromosome 6 open reading frame 62)
- ZSCAN16 (zinc finger and SCAN domain containing 16)
- FGA (fibrinogen alpha chain)
- TMCO1 (transmembrane and coiled-coil domains 1)
- ATF6 (activating transcription factor 6)
- EPHA3 (EPH receptor A3)
- ANKRD36BP2 (ankyrin repeat domain 36B pseudogene 2)
- RRN3 (RNA polymerase I transcription factor RRN3)
- FKBP15 (FKBP prolyl isomerase family member 15)
- GCAT (glycine C-acetyltransferase)
- ZC2HC1C (zinc finger C2HC-type containing 1C)
- ZNF839 (zinc finger protein 839)
- TSPAN6 (tetraspanin 6)
- BAHD1 (bromo adjacent homology domain containing 1)
- BTBD3 (BTB domain containing 3)
- ALDH18A1 (aldehyde dehydrogenase 18 family member A1)
- ZP2 (zona pellucida glycoprotein 2)
- SATB1 (SATB homeobox 1)
- ZDHHC6 (zDHHC palmitoyltransferase 6)
- ZPBP (zona pellucida binding protein)
- GRID2 (glutamate ionotropic receptor delta type subunit 2)
- HSPA1A (heat shock protein family A (Hsp70) member 1A)
- VIPAS39 (VPS33B interacting protein, apical-basolateral polarity regulator, spe-39 homolog)
- ZNF93 (zinc finger protein 93)
- DOCK9 (dedicator of cytokinesis 9)
- BCAT1 (branched chain amino acid transaminase 1)
- ELOC (elongin C)
- CTRL (chymotrypsin like)
- ANK2 (ankyrin 2)
- ZBTB3 (zinc finger and BTB domain containing 3)
- ZRSR2 (zinc finger CCCH-type, RNA binding motif and serine/arginine rich 2)
- POLR1HASP (POLR1H antisense, pseudogene)
- CPS1 (carbamoyl-phosphate synthase 1)
- CLOCK (clock circadian regulator)
- ZNHIT1 (zinc finger HIT-type containing 1)
- CPNE6 (copine 6)
- ZNRF4 (zinc and ring finger 4)
- ZNF84 (zinc finger protein 84)
- TM9SF3 (transmembrane 9 superfamily member 3)
- GBE1 (1,4-alpha-glucan branching enzyme 1)
- SPR (sepiapterin reductase)
- ADCY2 (adenylate cyclase 2)
- TMEM267 (transmembrane protein 267)
- PSMA7 (proteasome 20S subunit alpha 7)
- HLA-DOA (major histocompatibility complex, class II, DO alpha)
- CCDC81 (coiled-coil domain containing 81)
- AGL (amylo-alpha-1,6-glucosidase and 4-alpha-glucanotransferase)
- CXCR3 (C-X-C motif chemokine receptor 3)
- ALDH6A1 (aldehyde dehydrogenase 6 family member A1)
- ARHGAP35 (Rho GTPase activating protein 35)
- AHSA1 (activator of HSP90 ATPase activity 1)

Down-regulated or lower (48):
EDA2R, ASAH1, SLC3A2, RBCK1, IFNGR1, COPB2, PKLR, P2RY14, ZNF821, RGS5, IGHM, DECR2, WSB2, SH3BP5, ZNF83, ADRB3, OR10J1, TRMT5, NPEPL1, IFT74, HDGFL3, WNT7A, RPA1, IFT122, PLXNA1,
RREB1, NOX1, HUWE1, SCCPDH, ZSCAN32, RPL18, ICOS, C2CD2L, DTX2, PDGFRA, ZWINT, PTN, IDUA, SLC29A1, NQO2, SIKE1, KLHL26, REEP4, ASS1, ITPR2, IFRD2, ZWILCH, SGCB

Gene set: CPC013 HEPG2 6H-BRD-K03176945-10.0
